Organism: Homo sapiens
Source: Enrichr library LINCS L1000 Chem Pert
Set type: genes differentially expressed after treatment with a drug or compound
Resource: https://clue.io/

Up-regulated or higher (117):
ADD3, ALDH1A3, ALDH5A1, ANXA1, ARG2, ATP2C1, BAG1, C1QTNF3, CADM1, CALCRL, CALD1, CCN1, CCN2, CD36, CDH6, CKB, CLGN, COL11A1, COL5A2, COTL1, CTSB, CTSO, CXADR, CXCL8, CXCL9,
CYP2E1, DBN1, DUSP1, EGR1, EIF4G3, EIF5A, EPB41L3, EPCAM, EPHX1, FAM149A, FOLH1, FOLR1, FOSB, FTH1, G0S2, GABARAPL1, GALNT12, GBP1, GFUS, GPM6A, GPX1, GPX3, GSTM3, GSTP1, HEG1,
HLA-DQA1, HMGA1, ID1, IDO1, IFITM1, IFITM2, IFITM3, IGFBP7, ISYNA1, LAMP3, LCN2, LGR5, LRBA, MAGEA3, MAGEA6, MAOA, MEIS2, METRN, MN1, MSN, MXRA5, NQO2, ODC1, PDK4, PFKM,
PGGHG, PLPP1, PLS3, PODXL, POLR2E, PRKACB, PRKAR2B, PSPH, PTCH1, R3HDM4, REG1A, RSAD2, SCD5, SCG2, SEL1L3, SEPTIN6, SHMT2, SORD, SPINT2, SPON1, STC1, TAF10, TCF4, TFPI2, TGFA,
TGFBI, TKTL1, TM7SF2, TMSB15A, TPM2, TSPAN4, TTC3, UCHL1, UQCR11, VAMP7, WNT4, WNT5A, WSB1, XAF1, XPNPEP1, ZMYM2, ZSCAN18

Down-regulated or lower (131):
ABCF3, ADNP, AKR1C1, AKR1C2, ARL6IP1, ATMIN, ATP1B1, AURKA, BAG3, BAMBI, BTG1, C2CD5, CA12, CANT1, CCNA2, CCNF, CD164, CD58, CDC20, CDC42EP4, CDCA4, CDK1, CDK7, CDKN1B, CEBPB,
CHORDC1, CREBBP, CSNK1D, CSTF1, CX3CR1, CXCL14, DCPH1, DHRS2, DKK1, DLK1, DNAJA1, DNAJB1, EIF5, FABP7, FCGBP, FOXJ3, GABPB1, GALNT6, GATA3, GCH1, GINS1, GLOD4, GPM6B, HLA-DPA1, HLA-DRA,
HPGD, HSPA6, HSPA8, IDI1, IER5, IGF1R, IGFBP4, IGHM, IGL, IMP3, IST1, JCHAIN, JMJD6, KEAP1, KIF14, KLK5, KPNA2, KRT14, KRT15, KRT17, KRT23, KRT6B, MARCKS, MED6, METTL18,
MGP, MKI67, MREG, MTERF3, MTMR4, NCOA3, NFKBIA, NGDN, NOL11, NOP56, NR2F2, NUP62, PARP2, PCNA, PHF20, PIGC, PLK1, POLE2, PPM1D, PRP4K, PTRH2, PTX3, PUF60, RAE1, RIOX1,
RNPS1, RPL36AL, RYBP, SERPINB5, SFN, SMG8, SNX5, SPINK1, SPRR1B, SRGN, TACSTD2, TBP, TFAP2C, TFB2M, THUMPD1, TIMM9, TMEM97, TMX4, TPBG, TSKU, TSPYL5, TUBB2A, TUBB3, TXLNA, UBE2C,
UGCG, USP7, VGLL4, XBP1, YWHAE, ZFP36L2

Gene set: LJP007 MCF7 24H-dinaciclib-1.11
